Organism: Homo sapiens
Source: Enrichr library RNAseq Automatic GEO Signatures Human
Set type: genes differentially expressed between conditions of a GEO RNA-seq study

Up-regulated or higher (250):
KLF4 UBA2 C2CD2 ULK3 SLK PIP4K2A TGFBR2 PPP1R9B RETREG2 ZZEF1 FAM171A2 DAB2IP DCAF10 CSNK1E GRSF1 NCS1 KIFC3 ZFP91 KLF11 RUBCN JUND SDC3 E2F1 KLF16 STX3
IRS1 PKN1 IMPDH1 SAPCD2 GRK2 TMEM250 GRK6 SHB CAPN7 SLC2A4RG TXNDC5 TASOR DUSP5 PLEKHG6 MICALL1 SYNJ2 PHC2 CLCN7 TSPAN17 RFNG SIK2 MARVELD1 DUSP9 SLC25A36 RFTN1
DVL1 PTK7 ACAP3 ADRA2C FOXK2 CPNE7 KIFC2 ZNF641 ITPK1 AMFR DFFA ENTR1 CCDC112 ATF3 ADGRA3 KLHL12 BCAR3 ZNF623 E2F4 NUP98 BRPF3 CMTR2 STUB1 GAN SACK1F
PITPNM1 DIRAS1 SLC7A5 ABCC3 ARHGAP35 SPINDOC RXRA DGKD HES6 EPOP GAB2 AKAP1 STK24 ZNF554 CDR2L ZYX TOMM40 PIP4K2B PNMA1 PLEKHM2 STAT1 PRX NSD1 AKAP17A FBH1
RECQL4 REXO4 PARP6 PRKAB2 RNF19B B3GALT6 SACK1H CLUH BCL7B DVL2 TNIP1 SETD2 GAS2L1 EMID1 TMEM62 MAPKAPK2 ZNF496 ZMYND19 AFG3L2 CPSF4 LIMK1 GOLGA2P10 ZNF768 MTMR3 SCRIB
ARHGEF28 TLK2 RCOR2 PLCB3 STK35 MYO9B MICAL2 DNAJC5 MCMBP TNFRSF12A ADO TENT5B IRAK1 CDCP1 ARRDC4 TEF GAREM2 AP3D1 STK25 TOB2 CCDC50 PPP1R14B RBM15B KTN1 MTOR
RPS6KC1 UBASH3B CDC34 MAPK11 MTA1 KCMF1 RNF166 RAC3 DUS1L AHRR CCDC85C SOCS7 NT5DC2 ZNF628 MAZ TTL CRTC3 TGFA PLCD3 EIF5 CCDC88C STOX1 SMARCB1 MBP SOCS5
BTBD6 SNTA1 PLXND1 PSD4 RHBDD2 TSPAN33 TNIP2 CBARP CEP170B DDX59 TRAM2 SH2D5 PPFIA1 CPTP PCNX1 N4BP2 REPS1 DGKQ B4GALT2 ZNF205 SMAD3 GNA13 ELF4 CREBZF ALDH1A3
PRKCZ TRIM8 TRAF4 DKK1 KPNA4 RFLNB BAG1 DOC2B IRF2BP2 KBTBD11-OT1 NBL1 ZNF148 SPATS2L ANKRD13A ARFGEF1 RAPGEF1 FGFR4 UBXN6 CAMSAP1 CPA4 METRN BRPF1 INTS5 ANKRD13D KRCC1
TTC3 CYTH3 KIF1C SEMA6B FNDC10 HOMEZ GATAD2A RAB11FIP5 GOLGA2P7 TRIOBP MAF1 HLF INO80B-WBP1 PARD3 CSRNP2 SLC35F2 ARAP2 MAFG BCL2L13 ADISSP AGO4 POLR3E NTSR1 PHF1 PPP1R26

Down-regulated or lower (250):
RAB1B ANP32E POP1 GOLGB1 UBE2V1 BMS1 RNF11 SPAG5 ABI1 BUB1B LUC7L2 RBBP7 THRAP3 IK MCM7 RHOA HADHA RBBP4 CBX5 STIP1 ZMYM3 ATP7A DLD DDX6 PPME1
ZNF24 PCLAF HELZ TPX2 DDB1 HSPB1 KRT18 CNN2 SKA2 TOP2A AP3B1 PTMAP5 EIF4H CFL1 SUMO2 CAT SAMHD1 ACO1 HSPA1B ID3 ENO1 MAP3K11 PRIM2 POLR2G KRT19
SEC22B ALDOC TERF1 AHNAK ETV1 CEMIP2 DHX9 DCTN4 COG1 LMAN2 SON TCEAL9 DHFR SNX2 KIF2C GAPDH SCP2 PARP4 TUBA1A UBC AIP UBB EZR MAML2 RAB11A
PSMC3 HSPA8 KITLG IQGAP1 MRPS27 PLEKHB1 DAZAP2 RNF145 KNL1 MCM4 VSNL1 RPL36AL YIPF5 TPM3 TUBA1B VCL GSN GPI ELF3 GTF2IP4 CYB5B KIAA0040 RAB6A UROD ANP32A
DPYSL2 UBFD1 PRMT5 ALDH6A1 PAPSS1 COPB2 CLTC LDHA DDX23 SPA17 HSP90B1 H3-3A LMAN1 SNRPC PRPF31 BNIP3L SEC13 FDPS HSP90AB1 STT3A FDFT1 SLC39A10 NCAPG ATP5MC1 CTD-3214H19.4
ATP5F1B KRT8 PRKDC ARL6IP5 NDUFS2 PTMA HNRNPK DUSP6 SDCBP HEATR5A ZNF292 PGK1 HERC3 RACGAP1 GLG1 GOT2 SHMT2 NDUFA13 CD9 PRR11 RP1-34B20.21 MAD2L1 CTNNA1 AP1M2 PFKM
HMGB1 BRK1 PRAME CYP24A1 CTNNB1 LDHAP4 SEMA3A CENPF CNTRL DCAF1 GTF3C1 KIF14 RUVBL2 MBNL2 SP1 KIF23 TRIM2 SF3B2 TUBG1 ID1 METAP2 CHD6 ATAD2 NOC2L SART3
LITAF HNRNPH2 UNC45A PPP2R1B NIPSNAP1 PLD1 HIF1A CAP1 FAM114A1 PHF6 PBXIP1 SLX4IP GOLGA2 H4C5 RRM1 H2BC15 ACTB SLC25A3 SNRPA LGALS1 PRPS2 HDAC1 DDIT4 ETFDH KIF20A
TK1 MLEC PNRC1 CTNND1 COPA CALR NONO GTF2F1 MYH10 SAT1 GYS1 ANXA6 PKM TOMM20 ARCN1 ESRP1 DLGAP5 EIF2S2P4 ATP6V1A TMOD3 ST13 TMPO ECT2 RAB1A MEF2C
EIF2S3 PSPC1 WLS PSMC4 MCM2 PSMD1 PSMD4 TSPYL1 HSPD1 XRCC5 ACBD3 TPMT MFAP1 RP11-159J3.1 ECI2 HSBP1 NCAPD2 AC254952.1 HMGCR PDAP1 PLS3 EIF2A XRCC6 TUBB CRABP2

Gene list: Ddx3X Degron Covering Variants GSE157063 1
Study: GSE157063
